Organism: Homo sapiens
Source: Enrichr library RNAseq Automatic GEO Signatures Human
Set type: genes differentially expressed between conditions of a GEO RNA-seq study

Up-regulated or higher (250):
NMI, TNFSF10, FLVCR2, DAB1, FAM161B, CDH1, SLC12A6, STAR, ANXA4, BFAR, MR1, MIR1915HG, SLC25A18, CYP4F12, LPCAT3, AKR1C1, KLHL13, FTOP1, DNMT3A, PTPRM, TEF, MTARC1, FLCN, MFSD2B, SPATA18,
MEGF9, SLC17A8, MAT1A, TRIM22, MYBPHL, SYNE1, SLC38A3, ONECUT1, C1orf115, RAB31, GSTA2, MOGAT3, PLA2G12B, HHAT, H2BC15, AGPAT4, KANK4, ACSS1, SHBG, LYST, CCDC69, HTT, KLKB1, UGT2A3, DIO1,
CIDEB, CYB5A, TRIM73, H2BC4, DGAT2, SLC47A1, ANGPTL3, H2BC8, SERPINA6, ITIH4, OSGIN1, BMS1P8, FNBP1, RBM47, TTC39C, CYP19A1, H4C8, PDE4C, UBD, SLC30A10, H2BC7, FKBP1B, ALB, MAST4, COBL,
ZNF79, MAFB, ENPP2, SHPK, HRNR, NFKBIA, SUSD2, H3C10, SLC25A20, F11, ALDH8A1, ABHD4, APOC2, KNG1, TUBA1A, C1R, NT5DC4, ACTA2, FLG, CYP4F3, TSPYL4, EPHA1, SOX4, NR1H4, DNMBP,
SAA4, PECR, PFKFB1, SAT2, MOGAT2, HP, C6, NUPR1, KIAA1217, SLC5A9, ZNF329, MARVELD3, SLC20A2, ACSM2B, SDC4, ALAS1, H4C5, RP11-404G16.2, C1S, TMEM200B, CYP3A7, XYLB, H4C9, SEC16B, RP11-299H22.3,
CDC42BPG, SLC22A9, ZNF528, UGT2B27P, CGNL1, PSPH, AOX1, H2BC21, CLDN6, MAPK8IP2, CPT1A, GC, BHMT, H2AC6, CYGB, ALDH6A1, KANSL3, GLIS3, GNMT, TP53INP2, SMIM24, KDM4A, UBE2L6, CYP7A1, WDR72,
RASSF4, ZZEF1, TTPAL, ZFYVE1, FYB2, H2AC13, MX1, MOV10, USP40, EML6, PPP1R10, NKX3-1, AIF1L, F13B, LIPG, H2BC5, RP1-34B20.21, SNHG33, CABLES2, C1RL, ZC3H12D, RGL1, CXCL8, ITGB3, CD68,
ALDH1A1, IL11, ABCC3, ERICH5, CSTA, TP53I3, CASP1, ZNF229, DQX1, IRGQ, MAB21L4, POLB, WNK3, RP1-152L7.5, ACSM3, TMEM139, SERPINC1, SYNE3, CYP21A1P, TMEM41A, MUC3A, NRG1, C2, EPHX1, THBS1,
NFATC2, NECTIN4, MAF, PALMD, RP11-159D12.5, LIMA1, RAB11FIP4, AKR1D1, NKX1-2, ABAT, H2BC6, FETUB, MAGEC1, GSTA1, ANKHD1-EIF4EBP3, ADAM1A, PARP9, ADGRG1, ETNK2, NBPF1, VNN1, RIMS3, IST1, SLC35E2B, IP6K3,
CCNB1IP1, SPSB1, SCN9A, ITGAL, NTN4, RP11-397G17.1, UBAP1, AKR1C2, ACSM2A, TMEM200A, TAMALIN, TTR, H4C16, H3C6, TIPE3, H1-2, TRNP1, H2BC18, DMKN, GLS2, TRIM50, CDK5RAP2, SUGCT, KIF5C, KLHDC8B

Down-regulated or lower (250):
ABCC4, ABLIM1, ADAM9, AGAP1, ALCAM, ANGPTL2, ANTXR1, ANTXR2, APCDD1, APOM, ARFGEF3, ARG2, ARHGAP19, ARPC1A, ARRB1, ARRDC4, ARSB, ASAH2, ASIC1, ASRGL1, ATP11A, ATP1A1, ATP1B3, ATP6V1C2, AXIN2,
BHLHE40, BIRC5, BPNT2, C1GALT1, CALR, CALU, CASTOR3P, CCDC68, CCL20, CD164, CDC14B, CDKL1, CDON, CDR2, CEACAM1, CEMIP, CHST15, CHSY3, CLDN12, CMTM6, COCH, COLGALT2, CPD, CPLX2, CRELD1,
CRIPTO, CSGALNACT1, CTDSPL, CTHRC1, CTNNB1, CTSC, DIP2C-AS1, DISC1, DKK1, DUSP6, ECT2, EEF1A1, EGLN3, ELOVL6, EML4, EMP2, ENC1, EPB41L2, EPDR1, EPOP, ERBB3, ERMP1, ERO1A, ERRFI1, ERV3-1,
ETS2, ETV5, FADS1, FAM171A1, FAM3C, FAM8A1, FAT1, FILIP1L, FKBP10, FKBP14, FKBP4, FNDC3B, FREM1, FRZB, FST, GBE1, GCNT1, GDA, GFPT1, GGH, GK, GLG1, GLIPR1L2, GMDS, GTF2IP4,
HEY1, HK2, HMGA2, HS3ST5, HSD17B11, HSPA13, HSPA5, HYOU1, IER3, IFITM2, IFITM3, IGFBP1, IL1R1, ILF3, INSIG2, ITGA1, ITGA10, ITGA2, ITM2B, ITPR1, KAZN, KCNJ10, KDELR3, KDM7A, KIF5A,
LAMP2, LAPTM4B, LGR5, LMAN1, LMO4, LOX, LOXL4, LPAR6, LPCAT2, LRP8, LYZ, MAML2, MAN1A1, MATN3, MEP1A, MGAT4A, MGST2, MLEC, MMD, MTTP, MUC13, MYCN, NDRG2, NEDD9, NEK3,
NID1, NKD1, NOMO1, NOMO2, NT5E, ODAM, OSBPL10, OSMR, OSTM1, P4HA1, PDE3A, PDGFRB, PDIA6, PIGL, PLCB1, PLEKHB1, PLOD2, PLP1, PLPPR1, PLSCR4, PPARGC1B, PPM1H, PPP2R2C, PRNP, PROS1,
PRTG, PTCHD4, PTGFRN, QSOX2, RDH11, RELN, RGPD1, RNASET2, RNF128, RNF43, RP11-903H12.5, RP5-1000K24.2, S100A13, SAT1, SCML1, SELENOP, SEMA6A, SH2D4A, SIX4, SLC19A3, SLC2A1, SLC2A13, SLC2A3, SLC38A11, SLC38A5,
SLC6A14, SLC6A2, SLC6A4, SLC6A6, SMAD6, SMAD9, SNX20, SPCS3, SPOCK2, SPRED1, SPRY1, SPRY4, SRARP, SRPRA, SSR3, STC2, STT3B, TCIM, TEAD2, TESC, TFPI, TFRC, TGFA, TGFBR3, TM4SF1,
TMCC1, TMED10, TMED7-TICAM2, TMEM123, TMTC2, TNFRSF19, TNS1, TOMM20, TOR1B, TRIQK, TSPAN3, TTC39B, TUBB1, TWSG1, TXNDC5, UGCG, UGT2B10, UGT2B4, UTRN, VCAN, WIPI1, YOD1, ZG16B, ZNF117, ZNF704

Gene set: Paired-End Rna-Seq Hepg2 Cells GSE132332 1
Study: GSE132332
